# oxprenolol-6145

Organism: Homo sapiens
Source: Harmonizome dataset CMAP Signatures of Differentially Expressed Genes for Small Molecules
Set type: small molecule perturbation
Association: gene-small molecule associations by differential expression of gene following small molecule perturbation
Measurement: gene expression by microarray

Increased expression (99):
KIF5C, SLC24A1, SLC11A1, SLC16A5, PCDHB1, H2BC14, GRIP2, SLCO2A1, MINK1, AHSG, RYR1, LILRA1, VDR, INSL4, CNGB3, NPR1, APBB2, ADAMTS13, TPMT, TRIM10, CEP250, MBD2, SNRNP70, ANGEL2, KDSR,
SMAD3, KDM4B, CLIC5, ATP9B, PCSK1N, PAX4, CD84, SAMD14, TNK1, SLC12A4, THAP9, CYP2C9, SCUBE2, MBNL2, DHRS12, ETV1, SIX2, PKP1, HS3ST1, SLC34A1, OSBPL10, UBE3A, RPH3A, CRYGC, MRPL41,
USP22, KRT9, MYCNOS, MUC2, MAL, ACRV1, IRF4, ATF7IP, ZFYVE9, SPON1, GJB4, GRAP, SLAMF7, SLC7A2, STAB1, ARHGEF38, GSTT1, PRLR, ACAN, ZNF3, LIMS2, KLHL3, GGA1, SYDE1, LRP1,
SMYD2, F2RL1, OR2H2, PER3, GEMIN7, URB1, CHST4, FSTL3, GZMB, DNAJA4, KCNAB3, GALNT3, WSCD1, MAP4K1, ITIH4, TBC1D19, CCNP, CDH16, EFNA3, ABTB2, CNIH3, BBS9, EFS, TCF4

Decreased expression (98):
CD320, DNAJC1, PPDPF, PHC1, SCAMP4, EYA3, HP, STBD1, CTNNBIP1, MCOLN1, FOXRED2, CAMKMT, SNHG20, MKS1, GNG7, TAS2R10, RPL23AP32, AIM2, TMUB2, ZBTB6, ZNF529, FJX1, ZNF280D, GUSBP3, A1CF,
CDADC1, NFKBIB, KCNS1, UEVLD, SEC22A, MTMR12, KATNIP, INHBE, DHX57, BICRA, NDE1, ZNF254, RNF126P1, MAGEF1, PMP22, ARG1, CERT1, THRAP3, C21orf91, PRAF2, CDK3, RAC3, HNRNPA3P1, TMEM242, IFNAR1,
H2BC10, SH2D3C, THBS4, SPON2, AKTIP, PYGB, TSPAN32, PRICKLE3, H2AC17, NEAT1, ZNF667, DZANK1, RPL13P5, ARID3B, SLC44A1, H2BC15, IFT56, C2CD2, CCRL2, SOX12, PRKX, ZNF768, SCAI, THBS3, PLPP1,
TIMM22, ZBTB38, GCH1, H3C10, IRAK4, GPR63, KBTBD4, MILR1, USP6, CHM, MICOS10P1, NSUN6, SERPINE2, CRELD1, TFAP4, TCTN1, RTL10, COX16, CEP97, UPK3A, EFL1, ZNF862, SERGEF
